Rif1_KD_GDS4943_243_mouse_F1 embryonic stem cell (ESCs) line
Mus musculus (genes given as human orthologs), Harmonizome dataset GEO Signatures of Differentially Expressed Genes for Gene Perturbations

Study: GDS4943
Link: http://www.ncbi.nlm.nih.gov/geo/query/acc.cgi?acc=GDS4943
Set type: gene perturbation
Association: gene-gene associations by differential expression of gene A following perturbation of gene B
Measurement: gene expression by microarray

Increased expression (308):
ABCB6, ABHD14A, ABHD3, ACSM3, ACTG2, ADAD1, ADAMTS1, ADAMTS15, ADH7, ADIPOR2, ADRA1A, AFM, AGA, AICDA, AIP, AKR1D1, ALK, AMTN, ANTXR2, ANXA3, ANXA5, APRT, AQP9, AREG, ARG2,
ARHGAP11A, ARHGEF26, ARL14, ARSK, ATF3, ATG2A, ATP5F1B, AURKC, B2M, BAAT, BGN, BIRC3, BLOC1S4, BMP4, BTBD17, C1QTNF3, CA2, CAB39L, CALCRL, CAPN2, CASP8, CAV1, CAVIN2, CAVIN3, CBLN4,
CCN3, CCN4, CCNB3, CCNO, CCSER1, CD200, CD274, CD34, CD44, CDC73, CDH11, CDH6, CDKN2B, CDX1, CFAP251, CHIT1, CIDEA, CLPX, CLU, CMTM3, COL1A2, COL5A2, COL6A3, COLEC12, CPLX2,
CRYAB, CSK, CSRP1, CUL4B, CXCL10, CYP2R1, CYP4A11, DAP3, DAZ2, DDIT4L, DDRGK1, DDX28, DDX3Y, DHX30, DHX38, DIAPH3, DKK2, DLG3, ECHDC3, EEIG2, EFEMP1, EN1, ENPEP, EOMES, ESS2,
ETFDH, ETV6, EVI2A, FABP7, FAM124A, FAM20A, FAM221A, FAT4, FGF7, FGFBP1, FHL2, FLRT2, FOXA1, FRK, FZD1, GALC, GASK1B, GATM, GBP2, GBP3, GBP4, GCDH, GEMIN6, GGCT, GHRL,
GLRX, GPAT3, GREM1, GREM2, GSN, GSTK1, GTF2IRD1, GUCA1A, H1-2, H19, H2BC10, H2BC5, H3C1, H3C3, H4C12, HAS2, HMGCLL1, HOXA1, HOXB1, HOXC8, ID1, IFT70B, IQCF1, IQGAP3, IRF9,
IRS1, ITPRIPL2, KCNT1, KCTD12, KIF28P, KRT18, KRT19, KRT222, KRT7, KRT8, LDOC1, LGALS1, LGALS3, LHFPL6, LHX9, LIMK1, LIPK, LMX1A, LONRF3, LOX, LOXL2, LSM6, LTB, MAGEL2, MAGOHB,
MAL, MAN1A1, MARVELD1, MBL2, MCUB, MED13, MEST, MLF1, MMADHC, MRPL2, NAA50, NAALAD2, NDUFS2, NEFL, NETO2, NNAT, NOX4, NR2F1, NRG3, NRK, NRSN2, NTMT1, NUDT12, NXT2, OPA3,
OR51B4, PBX1, PCDH8, PCDHB11, PDGFRL, PDK4, PDP2, PDPK1, PERP, PHLDA1, PHLDB2, PLA2G4A, PLA2G7, PLAUR, PLIN2, PMP22, PNPLA3, POLG2, POLR1H, POPDC3, POSTN, PPP1R21, PRKACB, PROCR, PTGER4,
PTGR3, RAB32, RARB, RARS1, RBM46, RHEBL1, RHOJ, RNASE4, RNF128, RNF180, ROBO1, RPL18A, RPLP2, RPS14, S100A4, S100A6, SCAMP1, SCNN1A, SERINC2, SERPINE1, SERPINE2, SH3KBP1, SLC10A6, SLC18B1, SLC25A24,
SLC25A30, SLC25A31, SLC36A4, SLC46A2, SMPDL3A, SNX7, SORBS2, SP5, SPZ1, ST8SIA4, SWI5, SWT1, SYCE1, TACSTD2, TAF7L, TAGLN, TAOK2, TAX1BP3, TBXT, TDRKH, TES, TEX13B, TFPI2, TGFB1I1, THBS1,
THBS2, THY1, TIE1, TIMD4, TIMP3, TINAGL1, TLX2, TMEM132C, TNC, TNFRSF12A, TOX, TPBG, TPO, TRAM1L1, TRPA1, TSHZ1, TUSC1, TWF1, TWIST2, UBE2U, VDR, VGF, VGLL3, VPS33B, WLS,
WNT4, WNT8A, WWOX, XRCC3, XRCC6, ZNF503, ZNF560, ZNF800

Decreased expression (176):
ABCC10, ABCF3, ABCG2, ACAP3, ACCSL, ACRBP, AGTPBP1, AHCYL2, AIF1, ALX4, ANAPC4, ANK3, ANKRD27, API5, APIP, ARCN1, ARID4B, ARPP21, ATP6V1E1, BLNK, BPTF, CA6, CATSPERZ, CCDC160, CDC37L1,
CDC42EP1, CENPB, CITED4, CNNM1, COG5, CUBN, CYP11B1, CYP46A1, DBI, DCLRE1B, DENND6B, DLEU7, DOP1B, DPP8, DRC9, DYRK3, ECH1, EIF3F, ENO3, ERMAP, FCRLA, FGD5, FNDC7, GLYAT, GNG7,
GPT2, GSDMA, H2AX, HLX, HORMAD1, HSD11B2, HSF2BP, HTR1F, HTR6, IFT57, IFT88, ITGA8, IZUMO1, KHDC3L, KLF14, KLHL27, KRT31, KRT72, KRTCAP2, LEPR, LOC100507656, LOC101929327, LRATD2, LRIG2, LRRC2,
MAP6, MAPK14, MARCO, MCF2, METTL27, MLYCD, MORN1, MRPL34, MRPL36, MRPL38, MRPL55, MSLN, MYBPC1, MYO1F, MYO7B, N4BP2, NACC2, NIPAL3, NME2, NR2C2, NUPR1, OXSM, PABPC1L, PAK5, PALMD,
PAPOLG, PARG, PCK2, PDCL2, PNPLA5, POLR3K, PRCC, PRMT1, PRSS53, PSMB11, PSMB5, PTBP1, PYCR1, RCAN3, RCSD1, RDH16, RGS11, RHBDD2, RIF1, RLBP1, ROBO3, RPL13, RPL14, RPS15, RPS2,
RPS7, RSPO4, RTEL1, SALL1, SCAI, SEMA6B, SERPINB4, SETD4, SGK2, SHISAL1, SLC26A3, SLC30A6, SLC35E2B, SLC38A7, SMC4, SMNDC1, SMTNL1, SNX27, SPECC1L, SPG21, STARD9, STX6, STYK1, SULT6B1, SUPT16H,
SYBU, TEX14, TMEM212, TNK2, TOMM40L, TRIM63, UBE2T, UPK2, USP21, USP3, USP9Y, VDAC3, VPS11, VPS13B, VWF, WASF2, WDR37, XPO6, YAP1, YEATS4, ZC3H10, ZFP36L2, ZFR, ZNF148, ZNF664,
ZNF865
